pramocaine-2198
Homo sapiens, Harmonizome dataset CMAP Signatures of Differentially Expressed Genes for Small Molecules

Set type: small molecule perturbation
Association: gene-small molecule associations by differential expression of gene following small molecule perturbation
Measurement: gene expression by microarray

Increased expression (99):
AAGAB, ABCG4, ABHD6, ACRV1, ADAM5, AFDN, APP, ARHGEF38, ATP9B, BEST1, BGN, BIN1, BIRC3, C11orf16, CD6, CDK10, CDKL3, CEACAM6, CFAP69, CHPF, CIB2, CLCA1, CNTNAP1, CREM, DBNDD1,
DDX3Y, DHX34, DLGAP4, DNAJA4, ELSPBP1, EMID1, ENTPD1, EPHB1, EPN2, ERBB2, FCN2, GNRHR, GOLGA2P5, GPC1, GPR137, GRM3, HMOX2, HTR1F, IGLL1, IL1R2, IL24, KCNJ5, KIAA0319L, KIDINS220, KIR2DL5A,
KLHL35, KLRG1, MICOS10P1, MMP14, MUC8, MX1, MYL4, NAB2, NOL10, NPY2R, PBX1, PDE4DIP, PDK4, PHF7, PIGQ, PKD1L1-AS1, PLCG1, POLL, PSEN2, RAB40AL, RPS6KA6, SFN, SIPA1L3, SIX2, SLC16A5,
SLC35C1, SPRED2, STAB2, STOM, TAFAZZIN, TBXT, TCN1, TFAP2B, TFF2, THAP10, TM4SF5, TMBIM1, TULP3, UBOX5, VPS13A, WDR4, ZC3H7B, ZER1, ZMIZ2, ZNF137P, ZNF428, ZNF609, ZNF696, ZSCAN18

Decreased expression (99):
- LRCH1 (leucine rich repeats and calponin homology domain containing 1)
- UAP1L1 (UDP-N-acetylglucosamine pyrophosphorylase 1 like 1)
- SPR (sepiapterin reductase)
- ZNF667 (zinc finger protein 667)
- PER3 (period circadian regulator 3)
- FMOD (fibromodulin)
- TP53I3 (tumor protein p53 inducible protein 3)
- LTBP2 (latent transforming growth factor beta binding protein 2)
- METTL16 (methyltransferase 16, RNA N6-adenosine)
- PORCN (porcupine O-acyltransferase)
- CTAGE9 (CTAGE family member 9)
- KCNS1 (potassium voltage-gated channel modifier subfamily S member 1)
- GTF3C5 (general transcription factor IIIC subunit 5)
- TRAPPC14 (trafficking protein particle complex subunit 14)
- CCDC186 (coiled-coil domain containing 186)
- CPTP (ceramide-1-phosphate transfer protein)
- PDGFD (platelet derived growth factor D)
- PARG (poly(ADP-ribose) glycohydrolase)
- SLC12A8 (solute carrier family 12 member 8)
- SGCE (sarcoglycan epsilon)
- TMEM212 (transmembrane protein 212)
- ANKRD2 (ankyrin repeat domain 2)
- DGKG (diacylglycerol kinase gamma)
- VASP (vasodilator stimulated phosphoprotein)
- SLC7A2 (solute carrier family 7 member 2)
- HERC3 (HECT and RLD domain containing E3 ubiquitin protein ligase 3)
- RNASE3 (ribonuclease A family member 3)
- GPR22 (G protein-coupled receptor 22)
- CHRNB1 (cholinergic receptor nicotinic beta 1 subunit)
- GPR19 (G protein-coupled receptor 19)
- PRR7 (proline rich 7, synaptic)
- LAIR2 (leukocyte associated immunoglobulin like receptor 2)
- ADAM23 (ADAM metallopeptidase domain 23)
- BTBD18 (BTB domain containing 18)
- CEP41 (centrosomal protein 41)
- VSIG10 (V-set and immunoglobulin domain containing 10)
- GRWD1 (glutamate rich WD repeat containing 1)
- IQCC (IQ motif containing C)
- TNFSF9 (TNF superfamily member 9)
- EPHA4 (EPH receptor A4)
- TTC4 (tetratricopeptide repeat domain 4)
- PRSS12 (serine protease 12)
- CDR2L (cerebellar degeneration related protein 2 like)
- RFPL3 (ret finger protein like 3)
- FAM204A (family with sequence similarity 204 member A)
- OR7E47P (olfactory receptor family 7 subfamily E member 47 pseudogene)
- ARHGEF10L (Rho guanine nucleotide exchange factor 10 like)
- XDH (xanthine dehydrogenase)
- TEDC2 (tubulin epsilon and delta complex 2)
- CRY2 (cryptochrome circadian regulator 2)
- NFKBIL1 (NFKB inhibitor like 1)
- EPX (eosinophil peroxidase)
- MKRN3 (makorin ring finger protein 3)
- RAB3A (RAB3A, member RAS oncogene family)
- CBY1 (chibby 1, beta catenin antagonist)
- ABCC6 (ATP binding cassette subfamily C member 6)
- RNF126P1 (ring finger protein 126 pseudogene 1)
- LZTS3 (leucine zipper tumor suppressor family member 3)
- PLP1 (proteolipid protein 1)
- H1-4 (H1.4 linker histone, cluster member)
- TRAIP (TRAF interacting protein)
- ERCC6L (ERCC excision repair 6 like DNA helicase)
- IL1RAPL2 (interleukin 1 receptor accessory protein like 2)
- GPR21 (G protein-coupled receptor 21)
- ZNF155 (zinc finger protein 155)
- VASH2 (vasohibin 2)
- NAG18
- CHML (CHM like Rab escort protein)
- VPS50 (VPS50 subunit of EARP/GARPII complex)
- GEMIN8 (gem nuclear organelle associated protein 8)
- PRKCE (protein kinase C epsilon)
- CAMK4 (calcium/calmodulin dependent protein kinase IV)
- SAA4 (serum amyloid A4, constitutive)
- LIMS2 (LIM zinc finger domain containing 2)
- ARMC7 (armadillo repeat containing 7)
- ZNF32 (zinc finger protein 32)
- SYNDIG1 (synapse differentiation inducing 1)
- CDA (cytidine deaminase)
- DGAT1 (diacylglycerol O-acyltransferase 1)
- RNF121 (ring finger protein 121)
- TNFRSF13B (TNF receptor superfamily member 13B)
- MEFV (MEFV innate immunity regulator, pyrin)
- CALCOCO1 (calcium binding and coiled-coil domain 1)
- ZNF219 (zinc finger protein 219)
- ZNF250 (zinc finger protein 250)
- SLC22A5 (solute carrier family 22 member 5)
- SNAI1 (snail family transcriptional repressor 1)
- H2AC13 (H2A clustered histone 13)
- GRPR (gastrin releasing peptide receptor)
- QTRT1 (queuine tRNA-ribosyltransferase catalytic subunit 1)
- AEN (apoptosis enhancing nuclease)
- RAB13 (RAB13, member RAS oncogene family)
- PADI2 (peptidyl arginine deiminase 2)
- MDM4 (MDM4 regulator of p53)
- ADGRE3 (adhesion G protein-coupled receptor E3)
- MFSD6 (major facilitator superfamily domain containing 6)
- INO80D (INO80 complex subunit D)
- FZD6 (frizzled class receptor 6)
- SP1 (Sp1 transcription factor)
